# Almonertinib (hydrochloride)_COLO 205

Organism: Homo sapiens
Source: Harmonizome dataset Tahoe Therapeutics Tahoe 100M Perturbation Atlas
Set type: drug perturbation
Association: gene-drug perturbation associations by differential expression of gene following drug perturbation
Measurement: gene expression by RNA-seq

Almonertinib (hydrochloride) perturbation in COLO 205 cell line (Tahoe Therapeutics)

Increased expression (100):
- AREG (amphiregulin)
- B2M (beta-2-microglobulin)
- EGR1 (early growth response 1)
- ANXA2 (annexin A2)
- INTS6 (integrator complex subunit 6)
- LCN2 (lipocalin 2)
- C6orf132 (chromosome 6 open reading frame 132)
- TPT1 (tumor protein, translationally-controlled 1)
- MT2A (metallothionein 2A)
- NFAT5 (nuclear factor of activated T cells 5)
- AKAP13 (A-kinase anchoring protein 13)
- VCL (vinculin)
- CYP3A5 (cytochrome P450 family 3 subfamily A member 5)
- LMO7 (LIM domain 7)
- CTNNB1 (catenin beta 1)
- FTL (ferritin light chain)
- RPL35A (ribosomal protein L35a)
- STS (steroid sulfatase)
- MCL1 (MCL1 apoptosis regulator, BCL2 family member)
- ASPH (aspartate beta-hydroxylase)
- IFI6 (interferon alpha inducible protein 6)
- DNAJC15 (DnaJ heat shock protein family (Hsp40) member C15)
- HSP90AA1 (heat shock protein 90 alpha family class A member 1)
- CLDN4 (claudin 4)
- ZSWIM6 (zinc finger SWIM-type containing 6)
- TMSB10 (thymosin beta 10)
- ITGA2 (integrin subunit alpha 2)
- PLSCR2 (phospholipid scramblase 2)
- VMP1 (vacuole membrane protein 1)
- LPP (LIM domain containing preferred translocation partner in lipoma)
- SMAD3 (SMAD family member 3)
- CTNNA1 (catenin alpha 1)
- TM4SF19 (transmembrane 4 L six family member 19)
- EFNB2 (ephrin B2)
- POTEF (POTE ankyrin domain family member F)
- RPL37A (ribosomal protein L37a)
- ZNF292 (zinc finger protein 292)
- TM4SF1 (transmembrane 4 L six family member 1)
- MACC1 (MET transcriptional regulator MACC1)
- TJP1 (tight junction protein 1)
- PKM (pyruvate kinase M1/2)
- BCL2L1 (BCL2 like 1)
- MYO1E (myosin IE)
- TNFRSF21 (TNF receptor superfamily member 21)
- IGFBP3 (insulin like growth factor binding protein 3)
- RPS12 (ribosomal protein S12)
- RPL23 (ribosomal protein L23)
- RPS3 (ribosomal protein S3)
- SEPTIN9 (septin 9)
- AKAP12 (A-kinase anchoring protein 12)
- RPS8 (ribosomal protein S8)
- ENO1 (enolase 1)
- RPS19 (ribosomal protein S19)
- RSAD2 (radical S-adenosyl methionine domain containing 2)
- RPLP0 (ribosomal protein lateral stalk subunit P0)
- ADAM10 (ADAM metallopeptidase domain 10)
- RPL9 (ribosomal protein L9)
- S100P (S100 calcium binding protein P)
- VIM (vimentin)
- ACTG1 (actin gamma 1)
- CEMIP (cell migration inducing hyaluronidase 1)
- PLAUR (plasminogen activator, urokinase receptor)
- EZR (ezrin)
- RAB7A (RAB7A, member RAS oncogene family)
- TSC22D1 (TSC22 domain family member 1)
- RPS17 (ribosomal protein S17)
- HLA-A (major histocompatibility complex, class I, A)
- TMC5 (transmembrane channel like 5)
- GULP1 (GULP PTB domain containing engulfment adaptor 1)
- NCEH1 (neutral cholesterol ester hydrolase 1)
- POU2F2 (POU class 2 homeobox 2)
- TACSTD2 (tumor associated calcium signal transducer 2)
- SLC2A1 (solute carrier family 2 member 1)
- PITPNC1 (phosphatidylinositol transfer protein cytoplasmic 1)
- UGCG (UDP-glucose ceramide glucosyltransferase)
- ZFP36L1 (ZFP36 like 1 zinc finger CCCH-type)
- PGK1 (phosphoglycerate kinase 1)
- RPL18 (ribosomal protein L18)
- DIAPH1 (diaphanous related formin 1)
- MX2 (MX dynamin like GTPase 2)
- LIMA1 (LIM domain and actin binding 1)
- EPB41L1 (erythrocyte membrane protein band 4.1 like 1)
- POMP (proteasome maturation protein)
- FHL2 (four and a half LIM domains 2)
- GPRC5A (G protein-coupled receptor class C group 5 member A)
- ERBIN (erbb2 interacting protein)
- RPLP1 (ribosomal protein lateral stalk subunit P1)
- RPL31 (ribosomal protein L31)
- ELF3 (E74 like ETS transcription factor 3)
- SLC38A2 (solute carrier family 38 member 2)
- ETV6 (ETS variant transcription factor 6)
- SERPINB1 (serpin family B member 1)
- RPS27 (ribosomal protein S27)
- RNF213 (ring finger protein 213)
- MYH14 (myosin heavy chain 14)
- HSP90AB1 (heat shock protein 90 alpha family class B member 1)
- FTH1 (ferritin heavy chain 1)
- RPLP2 (ribosomal protein lateral stalk subunit P2)
- PADI1 (peptidyl arginine deiminase 1)
- PTPN12 (protein tyrosine phosphatase non-receptor type 12)

Decreased expression (100):
HSP90B1 HSPA5 RUNX1 MBNL2 SCD BTBD9 PDIA3 EPSTI1 SNTB1 RRBP1 FNDC3A H1-0 ZMYND8 PARP14 STAT1 CANX PARP4 RNF43 RHOBTB3 PHF3 SPTBN1 AHI1 GOLGB1 SPATA13 GFPT1
CHST11 HDLBP ARHGAP26 UBAC2 SQSTM1 EGLN3 EHF TRIM2 PAN3 XAF1 SREBF2 DNAJC3 AHNAK EPHB2 RABGAP1L UBR2 RBM39 SEC24D PATJ AP3B1 ARFGEF2 NCOR1 AOPEP MCTP2 TTC3
CDC42BPA MECOM ZBTB20 ZNRF3 COPB2 ARHGEF38 CD2AP SEC31A PPARGC1A ABLIM1 AGR2 CALR HDAC4 ZKSCAN1 P4HA1 GCLC NKD1 UBR5 APP PIBF1 UBL3 ADD3 PCK1 SLC12A2 ZMYM2
KIAA1217 BRCA2 GRAMD2B ETNK1 P4HB PCCA XRN1 PTPRJ PRELID2 LMAN1 FUT8 LCORL MEIS2 DIAPH3 DSPP ATP2C2 NCOA7 RASSF6 SUCO CHD9 PJA2 EPB41 USP3 ESRP1 ERC2
